Set: CPC010 HEPG2 6H-BRD-K59962020-10.0
Species: Homo sapiens
Database: Enrichr library LINCS L1000 Chem Pert
Set type: genes differentially expressed after treatment with a drug or compound
Resource: https://clue.io/

Up-regulated or higher (54):
ABCA6, ABR, ADH5, APMAP, ATP2B1, ATP2B3, BNIP3, BRD3OS, CCHCR1, CDC14B, CDH3, CEBPD, CEP76, CREB1, CRK, CYLD, DLEC1, DLGAP4, DTNA, DYRK1B, ENPP1, FERMT2, FRMPD4, GABPB1, GOLT1B,
H2BC8, HAVCR1, HLA-DRA, HLTF, HSPA1L, IGHMBP2, IMPDH1, INF2, ING1, KLHL26, KRIT1, MAB21L1, MAP2K7, MARS1, NCAPD2, NPAS2, NQO2, NR4A2, NUP88, OGT, PTMA, SLC25A4, SLC5A6, SUB1, TAX1BP1,
TMEM230, XIST, ZNF821, ZWILCH

Down-regulated or lower (41):
ADAMTS2, AMBP, ARID3B, ARID5B, ARTN, ATG12, BAHD1, BCL2, BMP15, BUB1, CAPRIN1, CD86, CDC42, CDC6, CDK1, CDK10, CDK13, CXCL13, DNAAF2, DNAH3, DR1, DSCR4, DUSP3, EPS15, ERG,
ERG28, FPGS, GCFC2, GCNT3, GFRA2, GRK3, GYG2, HADHB, OXCT1, PGRMC1, PLK1, PSMA7, RAB11B, RAB11FIP2, SEC61A2, SNTB2
